Organism: Homo sapiens
Source: Harmonizome dataset Tahoe Therapeutics Tahoe 100M Perturbation Atlas
Set type: drug perturbation
Association: gene-drug perturbation associations by differential expression of gene following drug perturbation
Measurement: gene expression by RNA-seq

Increased expression (100):
AKAP12, SERPINE1, VIM, VCL, SUPT5H, TM4SF1, SCD, UBC, HSP90AB1, FBL, SFTPA2, AHNAK, ACTN4, MCL1, SEPTIN9, TMEM41B, EGR1, ENO1, CANX, VMP1, MACF1, HSPA5, EEF1A1, APLP2, SLC4A7,
BMAL2, VEGFA, MYH9, SLC38A2, WWTR1, UACA, EEPD1, BIRC3, OGA, SPRED2, SOD2, DSCAM, TPM1, ANGPTL4, MYOF, PLEKHG2, PGK1, NPAS2, H1-0, CSDE1, PAF1, RPL3, ACTG1, CTNND1, S100A6,
LDHA, ACTR3, PPP1R15A, RSL1D1, SEMA4B, EEF2, CALR, RTN4, IQGAP1, INSIG1, ERRFI1, RAP1B, APP, MARS1, RPL4, ETS1, FDPS, MSN, KLF7, PPP3CA, PHLDA1, ITPRID2, SF3B2, ELL2, FTH1,
HNRNPU, CALCOCO2, MAP2K1, HLA-A, HLA-B, KLF6, SEPTIN10, UAP1, PTPN14, RSU1, HIVEP3, ECH1, CTTN, SLC25A36, XRCC5, GARS1, HERC4, POTEF, BAIAP2L1, IER3, ACSL4, EIF3D, CD44, ERN1, CTSD

Decreased expression (100):
RPS16, SAMD4B, GAPDH, EIF4G2, RPS2, SMAD3, RPS12, TXNRD1, CENPF, TAF1D, PITPNC1, SMYD3, KCNQ5, FNDC3B, HSP90AA1, RPLP2, CRIM1, RPS8, RPL37A, MT2A, NPM1, SDK1, PTK2, RPL28, MED13L,
AP2B1, ASAP1, RPL7, TSC22D2, ASPH, ANXA2, VPS13B, LUC7L3, CCDC88A, TOP2A, TAF15, ZNF292, RPS6, RPL9, CARD18, RPL11, JMJD1C, EFNA5, ZFAND3, SPATS2L, SPAG9, RPLP1, RPL12, LMNA, RPS19,
S100A10, MAPK8, RPS25, POLR2A, ALCAM, NUFIP2, PRKDC, SBF2, RPS5, RPL38, ARID1B, MORF4L2, NUCKS1, ZSWIM6, GOLGA4, TFRC, RPS20, ASXL1, ZC3H12B, NF1, GPHN, PCBP2, NAP1L1, ANLN, ARHGAP29,
MTDH, TEAD1, CDK6, GLCCI1, RPL17-C18orf32, RPS3, KIF5B, PDE3B, DLG1, FBXL17, ZNF207, HELLS, IL6ST, FAM3C, ASPM, DHX9, MBD5, RDX, NOP58, ARID4B, GOLM2, ZFR, NSMCE2, PRELID2, SEMA3C

Set: L-Eflornithine (monohydrochloride)_PANC-1
L-Eflornithine (monohydrochloride) perturbation in PANC-1 cell line (Tahoe Therapeutics)
